# HAPLN1

Organism: Homo sapiens
Source: Harmonizome dataset LINCS L1000 CMAP CRISPR Knockout Consensus Signatures
Set type: gene perturbation
Association: gene-gene associations by differential expression of gene A following perturbation of gene B
Measurement: gene expression by L1000 assay

hyaluronan and proteoglycan link protein 1.  (NCBI Entrez Gene Database, 1404)

Increased expression (250):
AGR2, LTF, COG7, RAD23B, GRIA2, TGM2, PTN, XIC, COL4A5, CHI3L2, COPS7A, NELL2, MMP7, TNC, STXBP2, ENC1, PRF1, S100A8, MYO5C, SERPINA1, DES, PDE8B, DIO2, TMOD1, HS2ST1,
MNDA, NR2F1, IKBKE, LEF1, SLC5A6, FABP7, TGFBI, PLSCR3, PLCB1, GDE1, CNN1, MSMB, S100A9, R3HDM2, WFDC2, ALDH3A1, SUB1, IL2RB, SLC1A3, TNFAIP2, CD74, CSTA, PTCH1, SYNGR3, KCNMB1,
CX3CR1, ID4, GCLC, CSRP3, PRMT1, NPTXR, MYBPC1, LGR5, CHST2, SEPTIN9, GJA1, LHFPL2, S100A2, SPEN, RFC5, DRC9, SERINC5, RXYLT1, MRTFB, SLC2A3, ENO2, NKX3-1, PAGE4, EFNB3, CITED1,
TESC, KCNN4, KRT7, DNASE2, MKNK1, SMC1A, SLC22A4, CYP24A1, GZMA, SINHCAF, TACSTD2, GALNT7, BCL6, MUC5B, CDC42EP4, MPPED2, KANK2, ACTG2, QPCT, TLR4, LRP4, LYZ, FGR, KIF20A, MLPH,
HEY1, SRC, FKBP10, MUC16, BMP4, SPRR3, GZMK, SIAH2, COMT, ALDH1A2, XPO7, CENPE, TCIM, ACTC1, GABBR1, SOX9, SLC7A5, KLK6, CDC42, NUSAP1, BCLAF1, SMC2, CNTNAP2, USP7, SPTSSA,
WSB2, CST3, PGC, GZMB, KYNU, SYT1, TPM4, PLPP2, DNAJC7, GPATCH8, PTPRE, WNT5A, TM9SF3, TRIB2, ITGAL, TCN1, GSPT1, SLC4A1, TMEM158, HP, CDH3, SELENOT, FASN, FCN1, IL2RG,
ALOX5, TRIM16, VLDLR, CLCN3, SEMA4C, TEX10, LYN, TSPAN31, ITGB7, RRM2, KLK2, OS9, CHRM3, PSME3, ANOS1, SORBS2, ATP2B4, PIGB, ALG6, R3HDM1, CYP1A1, TBC1D9B, PGGHG, CHST1, FGF13,
ZNF266, DUSP2, PLPP3, KIF5B, MPZL2, CLASRP, UQCRC2, CDC50A, CLDN1, CLEC5A, KANK1, CYP1B1, PSME4, GFAP, MLF2, PLK1, GZMH, SRPRA, GNLY, NPAS3, CSGALNACT1, GPC4, COPZ1, CD320, SLC7A11,
KLK3, LMOD1, STRAP, ADCY2, FCGR3B, CHI3L1, ACACA, KCND3, SCD5, PSCA, AQP5, HIRA, GPRC5A, UBE3C, MMP9, NPAS2, COL9A3, APOC1, BCAT1, CCNA1, CPD, FAIM2, HMBS, NFIC, PIN1,
PAN2, CS, TXNDC9, SLC2A1, PTPN11, ANKRD10, PLBD1, PPP1CC, CTSW, FOXF1, SLC6A6, MARS1, DYNC1I1, MTA1, ABCC10, ARHGAP26, ELP1, DVL3, PLEKHJ1, FCER1G, E2F2, MYDGF, NDRG3, ATP9B, AMPH

Decreased expression (250):
LSM5 IFIT1 CXCL14 IFI6 F2RL1 PCK1 ARHGAP29 HERPUD1 GSTM3 H1-2 EIF1AY ADIRF ASS1 FABP1 IFI44L MX1 LGALS4 IFI27 AOC1 ALDOB THBS2 CLEC3B CXCL12 ISG15 ADD3
IFIT3 ANPEP PBLD VNN1 GNG11 RSAD2 MT1E SLC3A1 MFAP5 H2BC5 TSPAN4 NT5E ACKR3 GNAI1 IFI44 IRF7 PLAAT3 CES1 TIMP3 TIMM22 COBLL1 MT1X AREG DDX3Y PITX3
PDCD4 HSPA2 SLC26A3 COMP CDC20 IGF2BP3 PLIN2 FST MT1G RPS4Y1 CRYAB CLIC5 BEX4 IFITM1 MT1H ARMCX1 DEFB1 TXLNA ADGRG6 MGLL RIGI AGTR1 MT1HL1 CCL20 DKK1
ALDH8A1 CCNA2 GPX3 FSTL1 CRABP1 PROM1 MT1F FTH1 CRP TTC39A TMEM176B MAB21L1 DDAH1 COL4A3 SOWAHC CLTB HERC5 ADH1B IFIH1 KDM5D GRK5 AOX1 JCHAIN HOXC10 ZNF165
TMEM140 USP9Y HERC6 CA12 WSB1 ABCA8 PAPSS2 ADH1C PDE1A HOXC6 KRT19 SP110 RPS27L SRPX CYFIP2 HSPA1A DDX60 MARCKS TXNIP GPNMB H2AC6 ABCB1 BICC1 PTGER4 SGCE
IFIT5 ASPN RRAGD ANXA4 PTGIS PPP1R14B G0S2 DNAJB9 LAMB1 SDC4 THBS1 BAMBI IGFBP6 ICAM2 TOB1 IFIT2 ZBED2 ZNF281 EIF5A CDA GREM1 IVNS1ABP AXL FXYD2 SPINK1
FEZ1 PRSS3 FIS1 OLFM4 CLC ZG16 VCAM1 XAF1 TRMT112 KLF6 NPTX2 DCN SELENOW BHMT2 SST C14orf132 LY6E PLA1A FNBP1L UGT2A3 ARMCX2 AKR1B1 UGT2B17 PTHLH FABP4
PLAAT4 CAVIN3 SQSTM1 DEGS1 SP100 ECHDC3 CTBP2 CXCL11 HSD11B2 EFNA1 FBLN2 COLEC11 CREB1 CDH1 ATP5F1E H2BC9 HTATIP2 RECK NGRN THY1 SLC75A1 SI TFPI OAS1 PAH
SDC1 WDR45 L1CAM CXCL10 MEP1A CNIH4 NNMT HSD17B2 NVL ZBTB18 SEMA6A OPTN PPP1R16B GPX7 SERPINE2 ITGBL1 SGK1 IFITM2 GAS6 SNAI2 DUSP11 PLK2 MET PCOLCE CCN5
MGST3 TAX1BP3 GCG GNAS RCAN2 CCDC198 KLF4 EPB41L4B UXT SPINK4 SERPING1 GAMT BMP2 MX2 H2BC12 KRT20 DPP4 DAB2 TAC1 MN1 CAMK2N1 PHGDH MUC2 DIO1 DNASE1L3

Link: https://ncbi.nlm.nih.gov/gene/1404
